Set: CPC014 MCF7 6H-BRD-K31841256-10.0
Species: Homo sapiens
Database: Enrichr library LINCS L1000 Chem Pert
Set type: genes differentially expressed after treatment with a drug or compound
Resource: https://clue.io/

Up-regulated or higher (27):
ABHD2, AICDA, AOX1, APEH, ATP5F1D, BICD2, BLNK, BLOC1S1, C2CD5, CAPN10, CDH4, CENPM, HESX1, LARP1, LAX1, NAV2, NPRL3, NUS1P3, PPFIBP2, PPIA, PROS1, RACGAP1, RECK, TP53BP1, TRIM13,
ZNF451, ZNF83

Down-regulated or lower (10):
ACKR1, ANKRA2, ARMH3, CBX8, COPS8, FLJ42627, IL6ST, LHX2, MELK, NPR2
